Organism: Homo sapiens
Source: Enrichr library LINCS L1000 Chem Pert
Set type: genes differentially expressed after treatment with a drug or compound
Resource: https://clue.io/

Up-regulated or higher (86):
ADAMTS7, ADM, AFF1, ALDH1A3, ALG12, ALOX5AP, ANAPC5, ANK2, AOX1, APMAP, APOE, APOOL, ARHGEF17, ARID4B, ATP2A3, ATP6V0A1, ATXN2L, BAHCC1, BET1, BHLHE40, BLCAP, CA4, CAPG, CASP6, CCDC144A,
CDC14B, CDK13, COMMD4, COX7A2, CTRL, CTSE, DCAF6, DENR, DGCR6L, DGKD, DPF2, DPT, DUSP7, ENDOU, ENPP1, FBXO11, FERMT2, FN1, FRS2, FUBP1, GABPB1, GSDME, GYS1, HDAC6, HFE,
HLA-DRA, HSPA13, IDH2, IER3IP1, IL1R1, IL6ST, INO80B, ITCH, KCND3, KCNJ16, KCNK7, KLHL27, KLHL9, LAMP2, LOX, NPDC1, NRSN2, NRTN, NTRK2, OGT, OR10J1, OR7A5, OSGIN1, PGAM1, PGGT1B,
PIP4K2A, PPFIBP2, PRAMEF11, PSMD9, PTPRF, SPAG7, SPICE1, TAPBPL, TCTA, TMEM230, ZNF407

Down-regulated or lower (85):
- ADH5 (alcohol dehydrogenase 5 (class III), chi polypeptide)
- ADRB3 (adrenoceptor beta 3)
- ADSL (adenylosuccinate lyase)
- AGRN (agrin)
- AKT1 (AKT serine/threonine kinase 1)
- AMOT (angiomotin)
- AMZ2 (archaelysin family metallopeptidase 2)
- ANK3 (ankyrin 3)
- AP1M2 (adaptor related protein complex 1 subunit mu 2)
- AP3D1 (adaptor related protein complex 3 subunit delta 1)
- APC2 (APC regulator of Wnt signaling pathway 2)
- APOA1 (apolipoprotein A1)
- ASPH (aspartate beta-hydroxylase)
- ASRGL1 (asparaginase and isoaspartyl peptidase 1)
- ATXN10 (ataxin 10)
- BCLAF1 (BCL2 associated transcription factor 1)
- BEX4 (brain expressed X-linked 4)
- BUB1 (BUB1 mitotic checkpoint serine/threonine kinase)
- C19orf53 (chromosome 19 open reading frame 53)
- CADM1 (cell adhesion molecule 1)
- CCNC (cyclin C)
- CCND2 (cyclin D2)
- CCR1 (C-C motif chemokine receptor 1)
- CDKN2D (cyclin dependent kinase inhibitor 2D)
- CDYL (chromodomain Y like)
- CFLAR (CASP8 and FADD like apoptosis regulator)
- CHML (CHM like Rab escort protein)
- CIZ1 (CDKN1A interacting zinc finger protein 1)
- CLDN7 (claudin 7)
- CLTA (clathrin light chain A)
- COASY (Coenzyme A synthase)
- COL6A1 (collagen type VI alpha 1 chain)
- COL8A2 (collagen type VIII alpha 2 chain)
- COLGALT2 (collagen beta(1-O)galactosyltransferase 2)
- COX7C (cytochrome c oxidase subunit 7C)
- CR2 (complement C3d receptor 2)
- DCK (deoxycytidine kinase)
- DDX6 (DEAD-box helicase 6)
- DECR2 (2,4-dienoyl-CoA reductase 2)
- DFFB (DNA fragmentation factor subunit beta)
- DHDDS (dehydrodolichyl diphosphate synthase subunit)
- DR1 (down-regulator of transcription 1)
- DYRK1B (dual specificity tyrosine phosphorylation regulated kinase 1B)
- EDDM3B (epididymal protein 3B)
- EIF2S2 (eukaryotic translation initiation factor 2 subunit beta)
- EIF4ENIF1 (eukaryotic translation initiation factor 4E nuclear import factor 1)
- EPB41L1 (erythrocyte membrane protein band 4.1 like 1)
- ERAL1 (Era like 12S mitochondrial rRNA chaperone 1)
- ERBIN (erbb2 interacting protein)
- ERC1 (ELKS/RAB6-interacting/CAST family member 1)
- ETV6 (ETS variant transcription factor 6)
- EVA1B (eva-1 homolog B)
- EXT2 (exostosin glycosyltransferase 2)
- FLJ42627 (uncharacterized LOC645644)
- GADD45B (growth arrest and DNA damage inducible beta)
- GJB5 (gap junction protein beta 5)
- GORASP2 (golgi reassembly stacking protein 2)
- GRID2 (glutamate ionotropic receptor delta type subunit 2)
- GRN (granulin precursor)
- HFE (homeostatic iron regulator)
- IGFBP1 (insulin like growth factor binding protein 1)
- IGFBP2 (insulin like growth factor binding protein 2)
- MAIP1 (matrix AAA peptidase interacting protein 1)
- MAN2B1 (mannosidase alpha class 2B member 1)
- ME2 (malic enzyme 2)
- NAXD (NAD(P)HX dehydratase)
- NKAPD1 (NKAP domain containing 1)
- NPM1 (nucleophosmin 1)
- NPM3 (nucleophosmin/nucleoplasmin 3)
- PDIA6 (protein disulfide isomerase family A member 6)
- PTK2B (protein tyrosine kinase 2 beta)
- REX1BD (required for excision 1-B domain containing)
- SLC2A6 (solute carrier family 2 member 6)
- SSBP2 (single stranded DNA binding protein 2)
- STIMATE (STIM activating enhancer)
- TKFC (triokinase and FMN cyclase)
- UBE3B (ubiquitin protein ligase E3B)
- YJU2 (YJU2 splicing factor homolog)
- ZNF783 (zinc finger protein 783)
- ZNHIT2 (zinc finger HIT-type containing 2)
- ZPBP (zona pellucida binding protein)
- ZSCAN12 (zinc finger and SCAN domain containing 12)
- ZSCAN16 (zinc finger and SCAN domain containing 16)
- ZYX (zyxin)
- ZZEF1 (zinc finger ZZ-type and EF-hand domain containing 1)

Set: CPC004 HA1E 24H-BRD-A75409952 (wortmannin)-10.0
